Gene list: CPC007 PC3 24H-wortmannin-10.0
Species: Homo sapiens
Database: Enrichr library LINCS L1000 Chem Pert
Set type: genes differentially expressed after treatment with a drug or compound
Resource: https://clue.io/

Up-regulated or higher (160):
FBXO11, ETV2, LONP2, CAPN9, HFE, DMPK, ZWINT, KIAA0894, CCHCR1, HCFC2, NPRL2, ST3GAL6, PPIL2, ZWILCH, ELP4, DTNA, GNAI2, CCDC144A, ALDOA, APEH, NNT, CACNB2, OPRM1, CAPN1, COPS8,
INTS3, APOE, FUBP1, CNPPD1, ARHGAP33, SDHAF3, CYP2A7P1, DNMT3L, ADCYAP1, HOXB8, DCTN5, COX7B, NRSN2, TP53, FUS, CAV2, MARCKS, GUF1, CASP10, CRIM1, BLCAP, ARHGAP35, CEBPD, CLEC1B, CREM,
ESR1, RSU1, ARHGEF17, HUS1, GAR1, DPM2, ASPN, CTSB, CD164, COMMD4, DST, RAE1, BEX4, RABL6, CTAGE11P, PKP3, CASP6, AMDHD2, LINC03124, ATP2B3, L1CAM, PPP1R14D, ATN1, EI24, SPACA9,
LINC00472, H2BC8, ASMT, ATP2A3, CTNNAL1, CRYZ, TM4SF1, TMT1A, ACO2, DENR, AKR1C2, ADK, DMRT1, EBP, GOSR1, ALOX5AP, ENPEP, ALDH1L1, SMC1A, DPT, CFH, CH25H, CGREF1, BRD3OS, ALG12,
SPAG7, CD47, CASKIN2, SMAD3, SLC26A1, GRB10, ITGB5, BHLHE40, POP4, CTTN, CCNA2, PRMT1, FRS2, HDAC6, ALDH9A1, ADCY9, DHX9, GREM1, ARID1A, CAV3, CTRB2, EHD3, CD4, LAMB4, CALHM2,
SMARCA4, ITGB6, CUL5, KLHL22, NRTN, ATXN2L, G3BP2, ENTREP3, BET1, IGFBP1, HIP1R, GRIK1, CAPRIN1, CA4, GAPDH, ASCL3, MISP, BTN2A1, NPAS2, AOX1, HAVCR1, CLN5, CAPN10, AURKB, AK2,
EN1, TBC1D9, GRM4, RREB1, DYNC1LI2, LMO4, APOA1, DUSP22, EIF1AX, ATP2B1

Down-regulated or lower (165):
AASS, ABLIM1, ACOT13, ACTB, ACTR5, ADAM5, ADCY1, ADCY2, ADRB2, ALAD, ALDOB, ALOX12, ALOX12B, AMD1, AMH, ANKHD1, ANKLE2, ANKRD36BP2, ANXA3, ANXA5, AP1M2, AP4S1, APAF1, APC2, APOA1,
APP, ARAP3, ARFGEF2, ARHGAP26, ARHGDIB, ARHGEF40, ARL1, ARMC8, ARMH3, ARSB, ARSL, ASB1, ASGR2, ASNS, ASTN1, ATG4B, ATP5MJ, ATP6V1D, ATP8B4, AURKA, BCAT1, BCL6, BZW1, C19orf53, C22orf31,
CASP10, CAT, CCND2, CCNP, CD47, CD84, CD86, CDC123, CDC14A, CDC16, CDH18, CDKL5, CES3, CHAF1B, CHAT, CHD9, CIAO3, CLDN9, CNGB3, CNIH1, COA1, COASY, COL4A6, COL5A1, COX5B,
CPEB1, CREBZF, CXCL1, DAXX, DBN1, DCAKD, DDOST, DDX18, DDX19A, DEGS1, DFFB, DST, DUSP3, EED, EGFR, EIF4EBP1, EIF4G1, EPHA4, EPS8L2, ETNK1, FERMT2, FGF18, FGFR2, FKBP15, FLJ11292,
FLNB, FOLH1, FRAT1, FRAT2, FUBP1, FUS, FXYD3, GABRG2, GAP43, GAS7, GDF2, GFI1B, GGTLC2, GK, GMIP, GMPR2, GNAS, GNB3, GPATCH3, GPLD1, GPX7, GRIA3, GRID2, GRK3, GRN,
GTF2A1, GTPBP4, GUCA2B, GUCY1A2, H2AC6, H2AC8, H2AZ2, H2BC5, HAL, HMGCS1, HNRNPC, KCNJ12, KHDC4, KIFBP, LAGE3, LINC00652, LSR, MYL9, NUSAP1, OXCT1, PSME2, PTPRC, RBM15B, RNMT, RPN1,
SACK1E, SCRN1, SH3BP5, SINHCAF, SMC4, STAT5B, STMN1, TEDC2, TFDP1, TIMM17B, TMEM242, TRAM2, UBE3B, WASF3, ZC2HC1C
